CPC014 PHH 24H-vorinostat-10.0
Homo sapiens, Enrichr library LINCS L1000 Chem Pert

Set type: genes differentially expressed after treatment with a drug or compound
Resource: https://clue.io/

Up-regulated or higher (58):
- NOL3 (nucleolar protein 3)
- BTBD7 (BTB domain containing 7)
- ATN1 (atrophin 1)
- HCG4B (HLA complex group 4B)
- CAPN6 (calpain 6)
- DCTN5 (dynactin subunit 5)
- DOCK2 (dedicator of cytokinesis 2)
- ACAT2 (acetyl-CoA acetyltransferase 2)
- NR2F6 (nuclear receptor subfamily 2 group F member 6)
- STUM (stum, mechanosensory transduction mediator homolog)
- EPS8 (EGFR pathway substrate 8, signaling adaptor)
- ELAVL4 (ELAV like RNA binding protein 4)
- AMDHD2 (amidohydrolase domain containing 2)
- KCNK10 (potassium two pore domain channel subfamily K member 10)
- BRCA2 (BRCA2 DNA repair associated)
- PMPCA (peptidase, mitochondrial processing subunit alpha)
- LHX2 (LIM homeobox 2)
- DNTTIP2 (deoxynucleotidyltransferase terminal interacting protein 2)
- GTF2E2 (general transcription factor IIE subunit 2)
- ARHGDIA (Rho GDP dissociation inhibitor alpha)
- H4C4 (H4 clustered histone 4)
- CIB2 (calcium and integrin binding family member 2)
- EPHA3 (EPH receptor A3)
- ATP6V0A2 (ATPase H+ transporting V0 subunit a2)
- CDKN2A (cyclin dependent kinase inhibitor 2A)
- ITGB3 (integrin subunit beta 3)
- NFKBIA (NFKB inhibitor alpha)
- MTF2 (metal response element binding transcription factor 2)
- PMP22 (peripheral myelin protein 22)
- MPC2 (mitochondrial pyruvate carrier 2)
- KLHL35 (kelch like family member 35)
- ST3GAL6 (ST3 beta-galactoside alpha-2,3-sialyltransferase 6)
- NPBWR2 (neuropeptides B and W receptor 2)
- PTPRC (protein tyrosine phosphatase receptor type C)
- ALAS1 (5'-aminolevulinate synthase 1)
- GMCL1 (germ cell-less 1, spermatogenesis associated)
- EPB41L1 (erythrocyte membrane protein band 4.1 like 1)
- PIK3R3 (phosphoinositide-3-kinase regulatory subunit 3)
- C1QA (complement C1q A chain)
- HNRNPL (heterogeneous nuclear ribonucleoprotein L)
- CA5BP1 (carbonic anhydrase 5B pseudogene 1)
- ANKRA2 (ankyrin repeat family A member 2)
- HAB1
- GYPA (glycophorin A (MNS blood group))
- EPS8L1 (EPS8 signaling adaptor L1)
- GLI2 (GLI family zinc finger 2)
- MELK (maternal embryonic leucine zipper kinase)
- STX4 (syntaxin 4)
- GHR (growth hormone receptor)
- AGL (amylo-alpha-1,6-glucosidase and 4-alpha-glucanotransferase)
- BHMT2 (betaine--homocysteine S-methyltransferase 2)
- CLSTN1 (calsyntenin 1)
- GPRASP3 (G protein-coupled receptor associated sorting protein family member 3)
- BCAP29 (B cell receptor associated protein 29)
- FLNA (filamin A)
- MINDY1 (MINDY lysine 48 deubiquitinase 1)
- SLC5A6 (solute carrier family 5 member 6)
- GNB5 (G protein subunit beta 5)

Down-regulated or lower (73):
ABCA1 AKT3 ALG12 ANK2 ARHGEF16 ARMC8 ASGR1 ATP6V1E1 ATP8A1 B3GALT1 BAD BNC2 CBLL1 CD81 CDC14A CDK1 CEP164 CEP97 CFLAR CIAO3 CLN3 COA1 COCH DEGS1 DNAAF2
DUSP4 EID1 EP300 HAX1 HBB HCK HCRT HLA-DMA HNRNPA3 HNRNPD IFNW1 IGF2R IGFALS INO80B INSL6 IPO7 ITCH ITGB5 JUN KCNJ12 KIF5B LHCGR LINC01565 MAGOHB METRN
MFNG NRP1 NUP133 OGT PDE4DIP PHC1 PIGV POLR2E PPP1R14B PPP1R17 PRR5 SOX11 STAT5B SYNGR3 TCF12 TM9SF1 TMEM258 TUBB6 USP14 WWOX ZNF232 ZNF821 ZNF83
